Organism: Homo sapiens
Source: Harmonizome dataset GEO Signatures of Differentially Expressed Genes for Viral Infections
Set type: virus perturbation
Association: gene-virus associations by differential expression of gene following viral infection
Measurement: gene expression by microarray

Increased expression (753):
MX2, PRSS33, ROPN1L, TNPO1, DHX58, CAP1, PSTPIP2, CXCL10, IFI6, RAD23B, IFIT2, XCR1, SRGAP2, CALML5, SLC36A4, FGF16, UBE4B, HAUS4, BATF, PYGO2, LOC101928761, CS, ANKRD16, NUDT10, TOM1,
GTF2F1, OTUB1, MX1, LAMTOR2, GSTCD, TSPAN4, OAS2, FAIM2, LIMK1, FUBP1, IFI27, CSNK1G1, BAG1, IFIT3, GBP2, OLFML2A, MAGED1, FBXO43, STAT1, SEMA4F, PLA2G4C, EHD4, CAPN1, ISG15, KLRB1,
BET1L, USP18, FSCN2, ARHGEF38, RAB2A, BAK1, ESR2, GNS, GAPDH, C17orf58, OR10H2, SFTPB, VAT1, UBA7, MT1L, AGTRAP, SBNO2, POLB, GOSR1, PGRMC1, PISD, PGK1, COQ6, CCKBR, PER1,
CD86, WNT5A, CCDC144BP, PPP2CB, LIN9, NUDT8, TNFSF10, FAM90A1, BRF2, SDC3, LOC402125, ARR3, MRPL22, RAC2, GLYATL1, ACBD3, UBE2D1, CTSZ, PARP14, UBE2A, DPH1, APOBEC3G, SLC25A25, ETV6, BSDC1,
CNPY3, IRF2, TRAF2, TMEM50B, GIPC2, TUBA3E, MCPH1, NDST1, TRAPPC4, CEP152, TRPS1, AOAH, IMPG2, PRELID1, OAS1, NOLC1, ARRDC3, HAPLN4, NKX3-1, CA3, PPP2R5B, ESRRA, TSPAN8, TLR6, STH,
SERPINB1, NUP58, PTPN6, DDX24, HSPA1A, RBMS1, FADS1, DDX6, DEK, MSI2, DUSP6, ZIC2, SCNN1B, TLR4, SH3GLB1, TEX15, AP1B1, CHN2, CPA3, EMX2OS, MT2A, TOR1B, TAF1B, SMARCAL1, ASPH,
NOD1, IL13RA1, SPAG7, MGAT1, PPP1R16A, CREB5, DPYD, KLF6, OAS3, PEPD, TDRD7, SELPLG, COPA, UBE2L6, SYNGR2, APOBEC3H, AGMO, PAPPA, DLX1, PRRC2B, HIRA, DUSP7, UBE3C, SCAND1, FCMR,
AKAP14, EIF6, LRRC8A, LOC100130078, PSME2, MT1B, TMEM108, ATF3, UBAC2, RHOB, EDEM2, AVEN, CASD1, ACADVL, UBE2L3, CSF1R, RAF1, PKNOX1, PIM1, UNK, GSPT2, SACK1H, SPSB1, FEZF2, OGA,
TMTC2, C2orf69, PRCP, FCHO1, GADD45G, ZNF207, ELL2, AP3S2, DNAAF5, GSTP1, RNF213, COA5, PTPRR, ZNF729, DSCAML1, MTRFR, TPD52L2, NR1D2, LGALS3BP, IFIT1, DTX3L, PVR, LTBR, SOX12, PRPF40A,
RAB27A, RNPC3, TREX1, AQR, SSU72, TRIM46, PBX3, SCAMP2, CYBA, GJB2, PARG, BAX, ZNRF4, PSMB9, DCAF6, DUSP18, TIAL1, GSTM4, MAF, PRKCD, ANKRD40, CDC16, XIST, PAPSS2, CDS1,
ACRBP, TAX1BP3, SRRM2, PNP, LTB4R2, SUN5, NUB1, ZNG1E, SAMD4A, KRTAP1-1, FRK, ATP2B1, KL, TM9SF4, ICAM1, BUD31, MAST3, CPNE1, GBA1, SPATA46, DHODH, ZNF277, NAT2, MON1A, PDE11A,
SLC22A9, PTGES2, BMAL2, ADISSP, ADRB1, GNB1, BST2, ATP6V1B2, LNPEP, TFF1, LDHAL6B, ETFBKMT, ZPBP, CSTF3, NANS, MAP2K4, GLRX, TOR1AIP1, JCHAIN, TMEM50A, TTC7A, POR, STOX2, GNA15, MLKL,
PGS1, PNLDC1, DHRS9, QPCT, ARSA, UTP3, NGEF, NF2, HS6ST3, TASL, FITM1, HECTD2, ZNHIT3, MCL1, MT3, PLA2G4A, SH3GLB2, MORC2, MRPL18, RNASEH2C, HCK, GRM2, GRK2, SH2D1B, NFYA,
GYG1, MARCHF2, IFI35, JDP2, HERC6, CCR5, STING1, ZDHHC5, GPR68, MT1G, GLB1, GMEB1, LRRC8B, MICAL1, GLT1D1, NIPA2, FBXO8, HARS1, FKBP8, EFEMP1, CHKA, KATNA1, RASGRF1, TRDN, TRMT5,
CDC42SE1, ARID4A, RB1, G6PC3, CCN5, NDNF, ATP13A3, PMPCB, APOL3, PPHLN1, SAXO2, KCNJ14, RPA2, ADGRE5, F8, ISG20, HLX, ZNF616, LRRC41, SLC3A2, ADA, PURA, TNNC1, ALDH1A1, IL13,
TGM4, SNX14, KRI1, SSR1, RAB21, PGAM5, INPPL1, FAH, IFNGR2, HAUS2, GBP1, ATOX1, CNTLN, RAD17, FCGR1A, LOC644189, ACTB, AP3M1, ADAMTS12, TAB1, BICD1, MSRA, OR51L1, B4GALT1, PRDX5,
TIRAP, TSG101, IL1A, ATG2B, SPCS2, VPS39, ADGRB3, RBM14, INPP4A, RAB1B, EIF2AK2, KCMF1, CCND2, TRIM22, KCNQ2, TIPE2, TCEAL9, RAB6B, MTDH, RAC1, TARBP1, TMEM123, POLR1F, HMCN2, CFAP263,
HYPK, HSBP1L1, DDB2, RAB10, STAT2, TGIF1, AGPAT3, SCAPER, PMVK, CCDC93, POLR2E, MYO1F, ING5, ACP2, EHD1, LZTR1, HOXD4, ADAM10, SNX2, ATP8B3, RIT1, CSN1S1, RPL32, RTN3, OR1D2,
TJP1, LOC100653086, IRF3, GNG7, ITGAM, DYRK1A, ZNF414, IRF7, HYLS1, LOC100130051, LGALS9, CD244, ISOC1, NAA15, STAT3, TMEM45B, PRSS16, PCDH15, MAPKAPK2, CTNNBL1, ELOA, STAG1, MT1F, PRPS1, ATF6,
SIRT5, CEP70, MAT2A, TTYH3, HJURP, ENTPD1, CHLSN, GTPBP2, LINS1, STK38, GGA2, PRKCH, PLEKHB2, ITGB6, VSIR, UCHL5, FBXO22, HSH2D, FGD3, MARCKS, SPTLC2, DOLK, RHBDL1, FAM187B, UTP11,
DGCR2, ASCC3, CORO2A, LMAN2, NFIL3, RIPOR1, P2RX4, ZIM3, WAS, CRLF3, INPP5B, NEK7, MGC12916, ITPRIPL2, ANGPTL7, CHEK1, RGPD5, DENND5A, CBX7, MPP7, CCN6, EPB41L4B, STX3, MARCHF4, BFSP2,
NAT1, CHCHD4, DPH2, ING3, PTRH1, ITGB8, PIMREG, XRN1, FMN1, WDR53, PIK3CD, RABAC1, ZNF513, RRP8, RHOXF2, LOC494150, LPIN1, TAP1, VTI1A, SLC7A7, SARS2, CDK5R1, NDST4, HOXA9, WNT7B,
RAB32, WDR41, PDIA4, EIF2S2, STIMATE, TCIRG1, NFKBIB, ID1, RNF144A, CDK4, PROC, WDFY4, DBI, RELA, LRCH4, AP3S1, SLFN5, MEF2A, HIBCH, ABCB10, DMXL2, HK3, EGR1, COQ2, RNF8,
TTC1, ANXA4, MET, SNX17, MAP3K10, LMNB1, TMEM115, ACAA1, STS, POM121, CX3CR1, RBM6, MKNK1, BARD1, EVI5L, SIRPA, CD4, LIG1, TOMM34, RET, PTAR1, APOBEC3B, PHF3, CACNA1D, SLC30A4,
IL11, UROS, EIF2AK1, PDCL3, ANKRD44, TPD52, MRE11, CCDC91, PDPK1, RASA1, CTSC, PLEKHG1, DYSF, MYL2, CD81, SOCS3, CENPF, KLF13, LDLR, ABCA3, ACSL1, BBS9, NFE2, HSP90AA1, KATNAL1,
IQGAP3, TOMM7, ACAD8, LRPAP1, FOXF2, GTF3C3, VAPA, AKT3, GSTM3, AP1M1, ATG12, SEC61B, CETN3, PPP3CC, ALOX5AP, CSF2RB, TCOF1, CCL16, PAK4, FBXL18, ADGRF5, EIF3E, PCYOX1, BRWD1, SEH1L,
FLT1, HSPA8, NUFIP2, CENPN, NMT1, WRN, MOSPD3, CLPS, PPP1R1A, RBPMS, CSTA, NPAS3, OMA1, BAZ1A, CAPNS1, STRAP, GPR18, PSMA1, NIPBL, STAMBPL1, TXLNA, EIF3M, CISD2, ATM, FBXO21,
CTLA4, PNN, IL5, ST8SIA4, DDX20, WDR27, RBM33, DOCK10, EFR3A, PHTF2, TLE4, APOB, CHID1, CCNL1, SHROOM3, STAT4, PSCA, EDC4, NGDN, SOS1, TNF, CSF3, KIAA2013, RB1CC1, DNAJC4,
NDUFB5, TAF12, MYO1C, PLTP, EYA3, WEE1, GRIK3, DOCK3, RPS27L, DDX3X, PGM5, SRCAP, LTB, XKRX, POMGNT1, DNAJC9, ARHGDIA, MACO1, CCDC88A, RPP14, COL21A1, ETFA, ZNRF1, BCAR3, PPIL2,
IL2RA, HSF2, RORA, GCHFR, MAML3, TXLNB, KIF5A, BLK, COL5A1, GPA33, MBD3, PNPLA2, MAN1A2, ATG4B, PCYT2, EDIL3, NAPB, EBF1, INSR, IL10, ENO1, BRD8, SYCP2, FGF12, SOCS6,
AASDHPPT, ZDHHC8, CXCR4

Decreased expression (414):
SGPL1 NUP210 LDHB ATP10A SYTL4 CDKN2C STXBP4 PBK F11R SERPINE2 CLEC5A CCNG2 SUGP2 ZBED2 HTR1A CCL24 FIP1L1 MSL3 ARPC2 TCEAL8 UGT2A1 EP400 RGS13 CADPS PARD3
TBCK TRIM6-TRIM34 ATAT1 SFXN5 C1S STARD7 FGG SPRR4 RAB39B MEX3C COX5A H2AC8 SLC19A1 P2RY8 KAT2A MTMR12 CDK5RAP1 GNG2 HMGN3 HLA-DQB2 SOFU1 CLTCL1 SETD5 SDF4 SORCS2
NEDD9 MMD2 AICDA BTNL9 PGBD3 PWWP2A RUFY2 CCDC18 ZNF10 C20orf181 RPS4Y1 PHF5A SOCS2 DIP2A SDCBP2 PSMC1 CR1 LIMCH1 SLC25A3 ZNF264 MSANTD2 CR2 LOC100133091 PDCD1 FBXO36
RN5S1@ ZNF251 ANO1 ARSL GPR3 PSORS1C1 RNF32 CIP2A NPAT CPNE3 DRC9 KLF12 ZNF783 LINC00165 CBX3 SUV39H2 GJA5 POLR2A BBS1 KIAA0087 ZC3H14 RAPGEF4 RPAP3 TNS1 METTL23
ASAH2 CDCA2 TMEM52 CHD2 PHC3 AK4 DPEP2 OTUD7A SLC2A1 CHCHD6 TNIP3 DNAH17 HTR6 OSBPL5 PDE4D CATSPER3 ARHGAP12 CRYBG1 EFNA2 ZNF667 MGAT4A SPINK7 GOLGA7B TEP1 LONP2
ELF2 IQCK BCL2L10 SLC25A18 DAZ1 PRDM10 ZNF581 ACOT12 SIK2 MAP3K5 LY9 LBH BCL10 C11orf58 MRPL39 LSM14A KDM3A UBA6 GPR21 MED23 LIME1 COG4 KIAA1549 MYO1D TRAK2
ZNF638 CDC50A PRPS1L1 OR5P3 CD40LG ASB1 WDR20 KCNJ1 GRIN2B LRRC3 HEXIM2 IRAK1BP1 CDKAL1 IL11RA SLC6A10P RDH16 NKTR GRM4 MS4A7 SORCS3 OMG UGT2B4 COL11A1 KRT71 DRD3
CRIM1 ITGB1 GPATCH8 ANP32E AMY1A WDR5B LYSMD1 HMGB1 ELOVL5 VWC2L KBTBD2 SFPQ MYO1A NMD3 CHRNB3 MTCP1 UBE2E2 ASB7 TC2N PHF20L1 UBE2J1 FCRLB HCAR1 GPR22 NUDT4B
HOXC10 GARRE1 RAB3A VSTM2A SRI SACM1L HOXC4 YLPM1 RCC2 ZC3H6 CXXC4 GUCY1A2 SHC4 SPTBN1 EPB41 ZNF384 BIK H2AJ PGGT1B ZMYND8 PKHD1L1 CDC25A PCNT ALDH5A1 EPRS1
SOD1 SKIL RPL5 ZNF644 HSPB2 ZCCHC3 PHF13 ACVR2A SNRPN RALGPS1 C1orf216 CUBN IL1B GC EVI2A LRP2BP TUBGCP5 RAB30 RBBP5 TNNT3 SLC1A5 PIAS2 MED7 TRIO ODC1
REV1 LRRC28 ACE FIBP DYRK3 PHTF1 ZNF211 SRGAP3 C5orf24 PLA2G10 ERCC5 ZNF782 KIAA0753 NCAN SV2B NCOA2 DNASE1L3 GLUD1 TTF2 TRIM13 HPS5 ABAT TRIM33 SLTM ANXA13
SSRP1 MOSPD1 CCNO ANAPC13 PNPLA7 BPTF NHERF1 ASXL1 F2RL2 TLK1 DGKE TMED8 CCNE1 PFKP BRAF NPEPPS GABPB2 SYN2 NDUFV1 MPPED2 BAP1 TCF12 JMY MAFG ADRA1B
LAS1L TRIM29 GLI3 PTPRB TRIM32 CEP170 PAX8 ZHX3 ABCB5 DMD PLOD2 NECTIN1 EMCN ATXN2 SEPTIN7 PRKAB1 UBN1 IRS2 CCDC57 SLC1A1 TOP3B POMC SMARCA2 NEK9 SHC2
SRP14 WFDC2 YY1 RGS1 NRTN IL12RB1 CARD11 BRCA2 TNFRSF10B MRPL55 NEIL1 LGI2 GABARAPL1 IMMT BMPR1A NAV3 NPR3 TRIM56 TUBA3C FBXO3 NR0B1 PEX1 RUNX1T1 XYLT1 SMARCD3
CCNT2 ATP5MJ SDC4 RABGAP1L ZMYM5 TMEM106B FGFR2 ANKRD12 REEP3 XPO1 NRXN1 VCF1 GRIN2C CBL TRIB1 UBE2G2 CD34 HLA-C PPARGC1A CDC7 MEF2C CEP57 GPR160 DPY19L1 CHGB
TRIM66 ARID2 LMBRD2 SPINT2 AQP6 GNAL SIN3A WTAP HS3ST4 DAAM2 FDPS TOX GULP1 CUL2 HMGN2 FAAP20 ACSM2B MBD1 CDKN1B TUSC1 ANKRD6 CKAP2L KPNA1 ETV5 LEF1
APPL1 OTX2 NDUFS6 APRT JUN POLR2B ZNF281 MRTO4 CSNK2A2 NDUFS1 PKIA PTBP2 MNX1 CAPN7

Gene list: Ebolavirus(EBOV)_3day_PBMCs_17725815_GSE8317
Study: GSE8317
Link: http://www.ncbi.nlm.nih.gov/geo/query/acc.cgi?acc=GSE8317
